Organism: Homo sapiens
Source: Harmonizome dataset Carcinogenome Chemical Perturbation Carcinogenicity Signatures
Set type: small molecule perturbation
Association: gene-small molecule perturbation associations by differential expression of gene following small molecule perturbation
Measurement: gene expression by L1000 assay

Increased expression (36):
- NUDT9 (nudix hydrolase 9)
- CIAO3 (cytosolic iron-sulfur assembly component 3)
- ABCC5 (ATP binding cassette subfamily C member 5)
- HLA-DMA (major histocompatibility complex, class II, DM alpha)
- PRKCD (protein kinase C delta)
- ANO1 (anoctamin 1)
- CDPF1 (cysteine rich DPF motif domain containing 1)
- PPARG (peroxisome proliferator activated receptor gamma)
- BACE2 (beta-secretase 2)
- CARMIL1 (capping protein regulator and myosin 1 linker 1)
- RPL39L (ribosomal protein L39 like)
- GSTZ1 (glutathione S-transferase zeta 1)
- CNPY3 (canopy FGF signaling regulator 3)
- BTK (Bruton tyrosine kinase)
- CD40 (CD40 molecule)
- KCNK1 (potassium two pore domain channel subfamily K member 1)
- HDGFL3 (HDGF like 3)
- ARL4C (ARF like GTPase 4C)
- VGLL4 (vestigial like family member 4)
- DCUN1D4 (defective in cullin neddylation 1 domain containing 4)
- TIAM1 (TIAM Rac1 associated GEF 1)
- TENT2 (terminal nucleotidyltransferase 2)
- CCNF (cyclin F)
- SLC25A1 (solute carrier family 25 member 1)
- DYRK3 (dual specificity tyrosine phosphorylation regulated kinase 3)
- MAPKAPK5 (MAPK activated protein kinase 5)
- ANTKMT (adenine nucleotide translocase lysine methyltransferase)
- GNA15 (G protein subunit alpha 15)
- COPS7A (COP9 signalosome subunit 7A)
- HEBP1 (heme binding protein 1)
- TXNL4B (thioredoxin like 4B)
- TBCB (tubulin folding cofactor B)
- GUK1 (guanylate kinase 1)
- NEK1 (NIMA related kinase 1)
- MFSD1 (major facilitator superfamily domain containing 1)
- ADGRG6 (adhesion G protein-coupled receptor G6)

Decreased expression (40):
- OXA1L (OXA1L mitochondrial inner membrane insertase)
- HSD17B11 (hydroxysteroid 17-beta dehydrogenase 11)
- KDM3A (lysine demethylase 3A)
- CD320 (CD320 molecule)
- TIMM9 (translocase of inner mitochondrial membrane 9)
- ADI1 (acireductone dioxygenase 1)
- TUBB6 (tubulin beta 6 class V)
- LDHD (lactate dehydrogenase D)
- TLCD3A (TLC domain containing 3A)
- CCNB2 (cyclin B2)
- CRK (CRK proto-oncogene, adaptor protein)
- HSPA8 (heat shock protein family A (Hsp70) member 8)
- RGS2 (regulator of G protein signaling 2)
- PKIG (cAMP-dependent protein kinase inhibitor gamma)
- FIS1 (fission, mitochondrial 1)
- RPS5 (ribosomal protein S5)
- PHOSPHO2-KLHL23 (PHOSPHO2-KLHL23 readthrough)
- PRPF4 (pre-mRNA splicing tri-snRNP complex factor PRPF4)
- CAPRIN1 (cell cycle associated protein 1)
- MARCHF7 (membrane associated ring-CH-type finger 7)
- SLC41A3 (solute carrier family 41 member 3)
- NECAB3 (N-terminal EF-hand calcium binding protein 3)
- F2R (coagulation factor II thrombin receptor)
- TRIM36 (tripartite motif containing 36)
- LRPAP1 (LDL receptor related protein associated protein 1)
- TMEM259 (transmembrane protein 259)
- HTR2B (5-hydroxytryptamine receptor 2B)
- PDE11A (phosphodiesterase 11A)
- LGALS14 (galectin 14)
- SEMA4D (semaphorin 4D)
- CLTB (clathrin light chain B)
- DCN (decorin)
- BSG (basigin (Ok blood group))
- AZIN2 (antizyme inhibitor 2)
- NPY1R (neuropeptide Y receptor Y1)
- RGS5 (regulator of G protein signaling 5)
- FHL2 (four and a half LIM domains 2)
- TXNDC9 (thioredoxin domain containing 9)
- ZNF253 (zinc finger protein 253)
- OCRL (OCRL inositol polyphosphate-5-phosphatase)

Set: CRCGN008_HEPG2_24H:K18
(2s)-2-amino-4-(2-aminophenyl)-4-oxobutanoic acid 0.63 um perturbation at 24 h in HEPG2 (Carcinogenome)
